desipramine-5292
Homo sapiens, Harmonizome dataset CMAP Signatures of Differentially Expressed Genes for Small Molecules

Set type: small molecule perturbation
Association: gene-small molecule associations by differential expression of gene following small molecule perturbation
Measurement: gene expression by microarray

Increased expression (100):
- CHKA (choline kinase alpha)
- ZNF79 (zinc finger protein 79)
- LAMP1 (lysosome associated membrane protein 1)
- RPL23AP32 (ribosomal protein L23a pseudogene 32)
- PLPPR2 (phospholipid phosphatase related 2)
- ARMCX3 (armadillo repeat containing X-linked 3)
- HMGCS1 (3-hydroxy-3-methylglutaryl-CoA synthase 1)
- INSIG1 (insulin induced gene 1)
- AQP3 (aquaporin 3 (Gill blood group))
- SCHIP1 (schwannomin interacting protein 1)
- GFPT1 (glutamine--fructose-6-phosphate transaminase 1)
- ASPH (aspartate beta-hydroxylase)
- LYST (lysosomal trafficking regulator)
- ARMCX1 (armadillo repeat containing X-linked 1)
- LSS (lanosterol synthase)
- C22orf46P (chromosome 22 open reading frame 46, pseudogene)
- CBR3 (carbonyl reductase 3)
- PPP1R12B (protein phosphatase 1 regulatory subunit 12B)
- SLC7A11 (solute carrier family 7 member 11)
- RNMT (RNA guanine-7 methyltransferase)
- ZFTRAF1 (zinc finger TRAF-type and ring finger containing 1)
- MVK (mevalonate kinase)
- HLA-J (major histocompatibility complex, class I, J (pseudogene))
- SEC24D (SEC24 homolog D, COPII component)
- HMOX1 (heme oxygenase 1)
- NR2F1 (nuclear receptor subfamily 2 group F member 1)
- CCNG2 (cyclin G2)
- HOXC11 (homeobox C11)
- MSMO1 (methylsterol monooxygenase 1)
- ATXN1 (ataxin 1)
- IRS2 (insulin receptor substrate 2)
- ASB1 (ankyrin repeat and SOCS box containing 1)
- NEDD4L (NEDD4 like E3 ubiquitin protein ligase)
- ASPHD1 (aspartate beta-hydroxylase domain containing 1)
- ARFGAP3 (ARF GTPase activating protein 3)
- APP (amyloid beta precursor protein)
- LPIN1 (lipin 1)
- STX5 (syntaxin 5)
- ZNF165 (zinc finger protein 165)
- OAZ3 (ornithine decarboxylase antizyme 3)
- IRF2BP1 (interferon regulatory factor 2 binding protein 1)
- SCAMP1 (secretory carrier membrane protein 1)
- KDELR3 (KDEL endoplasmic reticulum protein retention receptor 3)
- NEAT1 (nuclear paraspeckle assembly transcript 1)
- FBXO22 (F-box protein 22)
- ATP8B2 (ATPase phospholipid transporting 8B2)
- GTF2I (general transcription factor IIi)
- MAN2A2 (mannosidase alpha class 2A member 2)
- AREG (amphiregulin)
- CLCF1 (cardiotrophin like cytokine factor 1)
- RNF6 (ring finger protein 6)
- ST6GALNAC4 (ST6 N-acetylgalactosaminide alpha-2,6-sialyltransferase 4)
- IDI1 (isopentenyl-diphosphate delta isomerase 1)
- SQLE (squalene epoxidase)
- BHLHE40 (basic helix-loop-helix family member e40)
- KITLG (KIT ligand)
- PLEKHM1 (pleckstrin homology and RUN domain containing M1)
- GLRX (glutaredoxin)
- DHCR7 (7-dehydrocholesterol reductase)
- SLCO4C1 (solute carrier organic anion transporter family member 4C1)
- SFI1 (SFI1 centrin binding protein)
- SCD (stearoyl-CoA desaturase)
- LZTFL1 (leucine zipper transcription factor like 1)
- GRAMD2B (GRAM domain containing 2B)
- LAMB3 (laminin subunit beta 3)
- WIPI1 (WD repeat domain, phosphoinositide interacting 1)
- ISG20 (interferon stimulated exonuclease gene 20)
- DDIT4 (DNA damage inducible transcript 4)
- CRISPLD2 (cysteine rich secretory protein LCCL domain containing 2)
- PGM3 (phosphoglucomutase 3)
- MKLN1 (muskelin 1)
- PDGFA (platelet derived growth factor subunit A)
- POLR3C (RNA polymerase III subunit C)
- DUSP4 (dual specificity phosphatase 4)
- TRIM2 (tripartite motif containing 2)
- LIF (LIF interleukin 6 family cytokine)
- PLA2G3 (phospholipase A2 group III)
- SAT1 (spermidine/spermine N1-acetyltransferase 1)
- FCF1 (FCF1 rRNA-processing protein)
- CLDND1 (claudin domain containing 1)
- PDIA4 (protein disulfide isomerase family A member 4)
- RAD50 (RAD50 double strand break repair protein)
- KLF9 (KLF transcription factor 9)
- PLAUR (plasminogen activator, urokinase receptor)
- ACLY (ATP citrate lyase)
- MVD (mevalonate diphosphate decarboxylase)
- ZFPL1 (zinc finger protein like 1)
- PBXIP1 (PBX homeobox interacting protein 1)
- PRKAG2 (protein kinase AMP-activated non-catalytic subunit gamma 2)
- NR4A2 (nuclear receptor subfamily 4 group A member 2)
- HMGCR (3-hydroxy-3-methylglutaryl-CoA reductase)
- EHD3 (EH domain containing 3)
- GDPD5 (glycerophosphodiester phosphodiesterase domain containing 5)
- FZD7 (frizzled class receptor 7)
- EIF2AK1 (eukaryotic translation initiation factor 2 alpha kinase 1)
- DNAJC12 (DnaJ heat shock protein family (Hsp40) member C12)
- MAFF (MAF bZIP transcription factor F)
- FOXD1 (forkhead box D1)
- BMP1 (bone morphogenetic protein 1)
- UBE2I (ubiquitin conjugating enzyme E2 I)

Decreased expression (98):
ARHGEF10L, ARHGEF16, ATF7IP2, ATG16L1, ATP13A2, ATP8B1, AXIN1, BMAL2, BTF3P12, C10orf88, CARHSP1, CDKL3, CDT1, CGREF1, CHD8, CHMP6, CHST10, CLCN2, CORO2A, CTNNBIP1, DAPP1, DHRS2, DNAJC11, EEF2KMT, ELP3,
EVPL, FAM169A, FAM86B1, FAM86C1P, FAR2, FEM1C, FGGY, GATB, GINS4, GTF2H3, H1-4, HCFC2, HELLS, HMGB3P1, HP1BP3, IL15RA, IMPDH1, IRF9, KLHL27, L2HGDH, LARS1, LCP1, LINC00115, LINS1, LOC100287590,
LRIG1, LRRC8E, MAP3K2, MAP3K20, MAPK12, MEIS1, METTL16, METTL2B, METTL8, MFSD11, MGA, NAT10, NPY1R, NUDT2, PARD6A, PBLD, PCYOX1L, POLR1B, PPP1R3C, PRKCZ, PRMT7, RAPGEFL1, REXO4, RFTN1, RFWD3,
RIBC2, SCAI, SIK1, SLC16A6, SLC25A28, SNORA21, TBC1D16, TIMM50, TMC7, TRAPPC12, TRMT2B, TRMU, TUBA3C, VWA1, WDR46, XRCC2, ZFHX3, ZNF239, ZNF586, ZNF611, ZNF639, ZNF652, ZNF669
